RXRA knockdown 96h PC3
Homo sapiens, Enrichr library L1000 Kinase and GPCR Perturbations

Set type: genes differentially expressed after knockdown, knockout, mutation or overexpression of the named gene
Resource: https://clue.io/

Up-regulated or higher (300):
TRIM46, ADRA1A, MORC1, SEMG2, GRIP1, SEC14L4, PMFBP1, COL19A1, HYDIN, IRF4, CATSPERG, TOM1, AFF4, RPL24, CRCP, TLX1, RBM12B-AS1, PBRM1, OR7E87P, ANGEL1, R3HCC1L, ANGPT4, RSPH6A, RMND5A, PCDH11Y,
WNT1, CYP2R1, MTMR7, GPATCH2L, ARMH3, DKFZP434C153, MOS, ZIM2, PRKAG2, XPNPEP1, IFNA2, ATP6V1D, DYRK1A, PRDM2, MGC13053, DBT, BRDT, DCAF13, MTRF1, LOC100127886, AMELY, ABCB11, GCC1, KRTAP2-4, BTNL2,
TSSK2, PSORS1C1, HEXA-AS1, SPTBN5, TNR, LHCGR, MED4, EDRF1, CNGB3, SOX30, HMHB1, OR2C1, TRIM13, LOC729164, RNF6, GAPDH, KNL1, ANKRD7, GK2, SLC25A31, PRM2, N4BP1, CPNE7, MYO9B, TTC22,
SEMG1, RAB6A, GNRH1, HPS1, SMR3A, TIGD6, TAS2R7, SNX13, PSG2, SLC5A4, IRGC, KRTAP1-3, ADAM30, ZBTB43, CPLX2, PLEKHM1, DNAI4, TULP2, DRD2, ATP12A, ACTG1, MTMR3, CHRNB3, MSH4, RPL31,
CHRND, HR44, CLCA3P, RPL3, ARHGEF15, HOXB8, CRYBA1, HS3ST3B1, TBL2, LRIT1, ULK4, BUD31, KRTAP4-7, AP2A2, PAPOLB, IFNA8, PPBPP2, PART1, USP2, CYLC2, RPL7, P2RX2, LINC01558, PAPPA2, BET1L,
OR7E36P, RBM19, MTHFD2, CNTNAP3B, LPAL2, RIN3, MCM3AP, RPS19, DNAH6, HTR7P1, ACTR1A, RPS20, TAPT1, TPT1, SYCE1L, APBA2, PSG1, RNF40, MYCT1, PLA2R1, BORCS8, OLAH, SBNO1, TMEM242, WASHC5,
HTR4, AP4E1, KCNE1, PINK1, REXO4, GARNL3, LOC730227, EIF4EBP2, PROSER1, TRMT44, RPL13A, TP53AIP1, LRTM1, MINK1, MIP, RARS2, SLC31A1, EFCC1, ST8SIA2, MC3R, TRIB3, OR3A1, ARFIP2, OR10H2, INSL6,
DUSP22, H2AP, TTTY2, KDM5A, KIR2DL4, LOC100507164, ATF7, TSSK1B, PSMB7, LDHAL6B, FN3K, PLAAT2, SENP2, MROH9, DIAPH3, SLIT3, KRT33A, PSG6, NOSIP, PCSK7, KRT35, DOK3, SMAD5-AS1, TCP10L3, SLC25A30,
WDTC1, FAM135A, SNTB1, CCDC33, PRO2964, PSG3, GGTLC2, AKAP3, PLD1, MKRN2, PRPS1L1, HES2, ALLC, CTAGE11P, KCNK7, FAM120C, GLRA1, IFNA21, UBR4, PCYT1A, CASP10, FUT6, NEU2, CYLC1, GJA5,
KRTAP9-9, ADAM18, FOXI1, RFPL3S, GPR31, BTRC, FOXC2, SP3P, SLC39A9, COLEC10, F2RL2, IL2, UBQLN3, RYR2, UBE2D4, RFPL3, JPH2, VPS50, SPR, BTG4, STAT2, HYAL4, NPVF, OR12D2, CLK3,
IFNA5, SEC31B, KRT37, MTNR1B, WSCD2, DCAKD, AZGP1P1, ATP6V1C1, SPMAP2, TNP2, SSUH2, ZNF343, IL17A, SMG7-AS1, KRT33B, ZNF440, MROH7, LINC00837, PPARA, OR52A1, ARL4D, ZNF674, NSUN7, ZNF407, TBX4,
SLC38A7, MYO7B, ZNF79, GSG1, PCDHGA1, RPL12, PHF20L1, VAC14, NPHP1, BAIAP2L2, GFOD2, GABARAPL1, HNF4G, RPL28, RPL22, CMKLR2, GPR135, ULBP1, ZNF614, GJB4, FRMD8, SQSTM1, SLC25A42, MTMR10, RBMXL2

Down-regulated or lower (300):
AANAT, ABO, ACTN3, ADAM22, ADCK2, ADCYAP1, ADCYAP1R1, AFF2, AKAP5, ANKRD2, ANKRD26, ANKRD53, ASF1B, ASIP, ATXN7L1, AURKA, AVPR2, B3GALT1, BAG3, BAHD1, BMP15, BMP8A, BMP8B, BRCA1, BTBD7,
BTN2A3P, C1QL1, C3orf36, CABP2, CABP5, CACNA1G, CASQ1, CAST, CAT, CCNF, CCR8, CCZ1, CDC25C, CDKL5, CEP131, CEP250, CEP290, CFAP70, CHEK2, CHRNA10, CIB2, CLN6, CLPS, CNTN5, COMMD4,
COQ2, CRACDL, CROCCP3, CRYGC, CSNK1G1, CSTF1, CTDNEP1, CTRB2, CYP2U1, CYRIB, DAB1, DCLK2, DENND6B, DGCR11, DGCR6L, DHFR, DOK1, DOP1B, DPY19L1P1, DTNB, E2F1, EFNB3, EMX1, EPHB4, ETV7,
EXOC6B, F2RL3, FAAP24, FAIM2, FANCG, FANCI, FBXO22, FBXW10B, FGF23, FOXL1, G6PC2, GABRA3, GALR2, GAS8-AS1, GCNT4, GEMIN2, GEMIN7, GLI2, GLP1R, GNAI3, GNL3LP1, GPATCH4, GRIN2B, GRIP2, GRM8,
H2BC13, H2BC15, H4C1, H4C6, HADH, HAT1, HAUS5, HFE, HMCES, HMG20B, HNF1B, HNRNPA2B1, HNRNPD, HNRNPDL, HOXD12, HRH2, HROB, HS3ST1, HTR7, HTRA2, IAPP, IKZF4, IL12RB1, IL25, INS,
ITGB3, ITSN1, KCNA10, KCNC4, KCND1, KHDRBS1, KIF25-AS1, KISS1, KLHL35, KLRA1P, KNOP1, KPLCE, KRT83, KSR1, LCN1, LIMS3, LLGL1, LOC100130331, LOC100287590, LOC100294145, LOC399904, LOC51145, LZTS1, MAG, MAP1LC3C,
MARCHF7, MBOAT7, MCF2, MCMBP, MIA2, MILR1, MKS1, MMP25, MRM1, MRPS18C, MRTFA, MTNR1A, MXD3, MYBL2, MYEF2, MYL3, MYOZ3, NAGLU, NASP, NCAPG2, NCAPH2, NCR1, NECTIN1, NEUROD4, NEUROG1,
NF1, NKX6-1, NOL10, NPRL3, NR2E3, NRF1, NRIP2, NRP1, NT5C, NUDT6, NUP85, OCM2, OGG1, OR10H1, OR12D3, OR1D2, OR2F1, OR2H1, PAQR4, PARPBP, PCDHA2, PCDHA3, PCLAF, PDE1B, PDGFB,
PDIA2, PDS5A, PELP1, PIGC, PIGO, PKMYT1, PLA2G2E, PLCB2, PLCH1, PMCH, PNLIPRP1, POFUT1, POLE, POLG, POU3F4, PPARG, PPIAL4A, PPOX, PPP1R3A, PRKG2, PRORP, PTPRJ, PTPRN, R3HDM1, RBM12,
REG1CP, RFC1, RFC5, RFX3, RHO, RNLS, RORB, RPL6, RPS14, RTEL1, SAMD14, SCN2B, SERGEF, SGCD, SIK2, SIKE1, SIRT5, SLC15A1, SLC34A1, SNAI1, SNX1, SPACA1, SPIDR, SRSF2, SSTR2,
ST8SIA3, STMN1, STUB1, TAS2R4, TBX1, TCF3, TCL6, TEDC2, TEX13B, THAP9, TIMELESS, TLE6, TLL2, TNKS, TPSD1, TRDN, TREH, TRGV5, TRIM48, TRMT1L, TROAP, TRPC1, TRPC7, TRPV5, TSFM,
TSPAN2, TSR3, TUBB7P, TULP1, TXLNA, TYMS, UCN, UCP3, UPK2, USP22, VPS37A, WASHC4, WNT8B, YY2, ZBTB14, ZC3H7B, ZIC4, ZNF154, ZNF287, ZNF324B, ZNF362, ZNF442, ZNF592, ZNF639, ZNF682
